Organism: Homo sapiens
Source: Enrichr library LINCS L1000 Chem Pert
Set type: genes differentially expressed after treatment with a drug or compound
Resource: https://clue.io/

Up-regulated or higher (49):
- ADCY2 (adenylate cyclase 2)
- ADH5 (alcohol dehydrogenase 5 (class III), chi polypeptide)
- AIF1 (allograft inflammatory factor 1)
- APOE (apolipoprotein E)
- ASRGL1 (asparaginase and isoaspartyl peptidase 1)
- BAHCC1 (BAH domain and coiled-coil containing 1)
- BNIP3L (BCL2 interacting protein 3 like)
- BRD3OS (BRD3 opposite strand)
- C6orf47 (chromosome 6 open reading frame 47)
- CAPZA2 (capping actin protein of muscle Z-line subunit alpha 2)
- CARMIL1 (capping protein regulator and myosin 1 linker 1)
- CNMD (chondromodulin)
- COL4A6 (collagen type IV alpha 6 chain)
- COL8A2 (collagen type VIII alpha 2 chain)
- CPA4 (carboxypeptidase A4)
- CREB1 (cAMP responsive element binding protein 1)
- CSF2RA (colony stimulating factor 2 receptor subunit alpha)
- DDIT4 (DNA damage inducible transcript 4)
- DICER1 (dicer 1, ribonuclease III)
- DNAJC24 (DnaJ heat shock protein family (Hsp40) member C24)
- DPP6 (dipeptidyl peptidase like 6)
- EDEM3 (ER degradation enhancing alpha-mannosidase like protein 3)
- FAM149B1 (family with sequence similarity 149 member B1)
- FOXO1 (forkhead box O1)
- GAPDH (glyceraldehyde-3-phosphate dehydrogenase)
- GNAT1 (G protein subunit alpha transducin 1)
- GP2 (glycoprotein 2)
- HLA-DRA (major histocompatibility complex, class II, DR alpha)
- HNF4G (hepatocyte nuclear factor 4 gamma)
- HPRT1 (hypoxanthine phosphoribosyltransferase 1)
- HS3ST1 (heparan sulfate-glucosamine 3-sulfotransferase 1)
- HSF1 (heat shock transcription factor 1)
- KLHL21 (kelch like family member 21)
- LSM14A (LSM14A mRNA processing body assembly factor)
- MAIP1 (matrix AAA peptidase interacting protein 1)
- MAOA (monoamine oxidase A)
- MNAT1 (MNAT1 component of CDK activating kinase)
- NIPSNAP2 (nipsnap homolog 2)
- NOS2 (nitric oxide synthase 2)
- NPC1 (NPC intracellular cholesterol transporter 1)
- NREP (neuronal regeneration related protein)
- SESN1 (sestrin 1)
- SH3BP5 (SH3 domain binding protein 5)
- SPEN (spen family transcriptional repressor)
- TGFB2 (transforming growth factor beta 2)
- TIMM9 (translocase of inner mitochondrial membrane 9)
- TMEM106C (transmembrane protein 106C)
- TRIB1 (tribbles pseudokinase 1)
- URI1 (URI1 prefoldin like chaperone)

Down-regulated or lower (56):
- DEFB1 (defensin beta 1)
- MAPKAPK2 (MAPK activated protein kinase 2)
- ALDH9A1 (aldehyde dehydrogenase 9 family member A1)
- RECK (reversion inducing cysteine rich protein with kazal motifs)
- WASF3 (WASP family member 3)
- CALY (calcyon neuron specific vesicular protein)
- BTF3 (basic transcription factor 3)
- RPAP1 (RNA polymerase II associated protein 1)
- DIMT1 (DIM1 rRNA methyltransferase and ribosome maturation factor)
- BEX4 (brain expressed X-linked 4)
- RABEPK (Rab9 effector protein with kelch motifs)
- TP53BP1 (tumor protein p53 binding protein 1)
- MELK (maternal embryonic leucine zipper kinase)
- CRYZ (crystallin zeta)
- AOAH (acyloxyacyl hydrolase)
- DST (dystonin)
- OXCT1 (3-oxoacid CoA-transferase 1)
- ERG28 (ergosterol biosynthesis 28 homolog)
- EBP (EBP cholestenol delta-isomerase)
- BRCA2 (BRCA2 DNA repair associated)
- DDR1 (discoidin domain receptor tyrosine kinase 1)
- API5 (apoptosis inhibitor 5)
- BABAM2 (BRISC and BRCA1 A complex member 2)
- SKIC2 (SKI2 subunit of superkiller complex)
- NUS1P3 (NUS1 pseudogene 3)
- ISYNA1 (inositol-3-phosphate synthase 1)
- AKR1C1 (aldo-keto reductase family 1 member C1)
- ULK2 (unc-51 like autophagy activating kinase 2)
- NMT1 (N-myristoyltransferase 1)
- ALDOA (aldolase, fructose-bisphosphate A)
- CYP27A1 (cytochrome P450 family 27 subfamily A member 1)
- CLDN18 (claudin 18)
- COQ8A (coenzyme Q8A)
- CLEC1B (C-type lectin domain family 1 member B)
- ADGRL4 (adhesion G protein-coupled receptor L4)
- GPATCH3 (G-patch domain containing 3)
- MISP (mitotic spindle positioning)
- CDK1 (cyclin dependent kinase 1)
- EID1 (EP300 interacting inhibitor of differentiation 1)
- PLEKHH3 (pleckstrin homology, MyTH4 and FERM domain containing H3)
- ADK (adenosine kinase)
- CAPNS1 (calpain small subunit 1)
- ANGEL2 (angel homolog 2)
- RAB27A (RAB27A, member RAS oncogene family)
- ATF2 (activating transcription factor 2)
- CAPN1 (calpain 1)
- GAD2 (glutamate decarboxylase 2)
- ACO2 (aconitase 2)
- NR1H2 (nuclear receptor subfamily 1 group H member 2)
- APOC4 (apolipoprotein C4)
- ANKRD27 (ankyrin repeat domain 27)
- ASGR2 (asialoglycoprotein receptor 2)
- ERBB2 (erb-b2 receptor tyrosine kinase 2)
- ARFGAP1 (ARF GTPase activating protein 1)
- CTTN (cortactin)
- CTSE (cathepsin E)

Set: CPC014 HT29 6H-BRD-K04923131-10.0
